Set: Bmal1 Inflammatory Response Macrophage GSE95712 1
Species: Mus musculus
Database: Enrichr library RNAseq Automatic GEO Signatures Mouse
Study: GSE95712
Set type: genes differentially expressed between conditions of a GEO RNA-seq study

Up-regulated or higher (249):
Plppr3, Pcdhga1, Ccl22, Fam171a2, Cep63, Prob1, Gcnt2, Vsig10, Lsm7, Slc10a2, Eda2r, Col7a1, Dnase1l2, Prpf39, Gm6211, Phkg2, Mettl25b, Stkld1, Ifitm1, Chkb, Vmn1r65, Zfp658, Sap25, Nbea, Nova2,
Slc7a8, Tmem132a, Ciapin1, Uck2, Megf11, Ric8a, Il4i1, Chil3, Golm2, Pygm, Ccr1, U2af1l4, Gm12424, Aim2, Pisd-ps1, Gm45038, Tas1r3, Acsm2, Bhlhe40, Slamf6, Zfp763, Kynu, Anapc16, Eno3, Tmem64,
Ccdc194, Zfp712, Klhl17, Slc27a3, Fbxl9, Clec2i, Ift172, Gm10073, Stra6l, Slc37a2, Atg16l1, Tbc1d8, Zfp661, Mapk1ip1, Cd34, Alpl, Gm15501, Ndor1, Tmem181a, Gp1ba, Egfl8, Gm7162, Klf8, Lgals4, Ogt,
Rabgap1l, Snapc4, Mthfsl, Psme2b, Ccdc181, Zfp229, Mthfd1l, Tlcd1, Cadm1, Prr36, 1700109H08Rik, Sgsm2, Uckl1, Col11a2, F10, Gm14494, Cx3cr1, Nfib, Sos2, Fgf2, Nopchap1, Gm20517, Odad4, Zfp329, Mpv17,
Per2, Cd200r4, Tmem263, Zfp595, Mms19, Ifi27, Kyat3, Zbtb18, Rap1gap, Anxa5, Serpinb2, Edil3, Nisch, Dcdc2b, Asb4, Ift46, Snrnp70, Abhd18, Tsc22d1, Oaf, Strada, Fuz, Rwdd3, Gpd1, Fam110c,
Gstt2, Xlr4a, Hoxa7, Cry1, Rtp3, 6820431F20Rik, Cep70, Akap7, Myoz1, Atp13a1, Ercc5, Gm4779, Tgtp1, Smpd3, Tsc22d3, Sell, 4931422A03Rik, Unc13a, Glipr2, Rps12-ps3, Ap5z1, Ppfia4, Pmvk, Acox1, Enpp5,
Cplane1, Cpne5, Tnfrsf18, Gm7666, Samd9l, Pde1b, Foxd2, Arglu1, Lrif1, Ptpru, B3gat2, Ccnt2, F7, Dennd1c, Tnfsf8, GM10478, H2ac18, Erdr1x, Clec2d, Tgfbr3l, 9930111J21Rik1, Hyi, Hnrnph3, Gjc1, Cyp39a1,
Uvssa, Plin2, Zfp619, Ndufaf7, Dennd6b, Gtf2h5, Ift70b, Mrpl48, Itgb7, Il18rap, Gm9920, Leng8, Ager, Gsg1l, Adat1, Jaml, Tctn1, mt-Cytb, Glb1l, Itga1, Ceacam16, Nedd9, Lyplal1, Zfp974, Phf11c,
Wdr19, Sp3, Plekhn1, Slc38a9, Cmah, Wnt4, Cry2, Nmb, Ccl25, Zup1, Rab44, Zfp775, Nxf1, Rnf26rt, Rapgefl1, Gpat3, Fnbp4, Tcim, Col26a1, Ly6c2, Adgrl4, Hook1, Isoc2b, Mpzl3, Epm2aip1,
Gm42785, Zbtb37, Adgrg3, Zfp322a, Wdfy1, Satb1, Acap1, Entrep3, Zfp943, Fam151b, Abca13, Araf, Fbxw17, Slc7a14, Cyp4x1, Ptges3l, Coq10a, H2bc24, Nat8f1, Parvg, Plekhg1, Idua, Zfp654, Odf2l

Down-regulated or lower (250):
9930111J21Rik2, A530064D06RIK, AA414768, Abca8b, Adam19, Adam23, Adamts9, Adcy2, Aebp1, Afp, Akr1b8, Alg3, Anapc10, Ank1, Anxa11, Apol7b, Arcn1, Arpin, Atp5mc2, Avpi1, B3gnt3, Bag3, Bmal1, Bmp1, Bpnt1,
C1qa, C1qb, C1qc, Carnmt1, Cbx6, Cc2d2a, Cd209f, Cd300ld2, Cd300ld4, Cd300ld5, Cd55, Cd5l, Cdc123, Cemip, Cep83, Cep85, Cfap298, Ch25h, Chd9, Clec7a, Coil, Col12a1, Col3a1, Col5a3, Col6a1,
Col6a3, Col8a1, Crlf1, Cwc25, Cxcl12, Cyb561d2, Cyp1b1, Daglb, Dctn6, Dkk3, Dlat, Dnajc27, Dusp22, Ece2, Edn1, Eif2s2, Eif3e, Elp3, Enpp1, Epb41l1, Etl4, Ets1, Exoc6b, F9, Fah,
Fam177a, Fam177a2, Fbxo46, Fcrl2, Folr2, Frmd4b, Fstl1, Fstl3, Gadd45gip1, Gas6, Ghr, Gm10053, Gm10146, Gm10163, Gm10359, Gm10443, Gm12671, Gm13835, Gm14048, Gm15429, Gm18537, Gm19680, Gm2541, Gm5537, Gm6741,
Gm7332, Gm7887, Gm9531, Gna15, Golm1, Gpr137b, Gpsm2, Grb10, Grhl2, Gtf2a1, H2-T7, H2ac19, H2ac7, H2bc23, H3c7, Havcr2, Hopx, Hsp90aa1, Hspg2, Hyal3, Igfbp5, Igkc, Igsf10, Igsf3, Il1rl1,
Isy1, Kank2, Kifc3, Klhl36, Lamb1, Lancl3, Lcmt1, Lgmn, Lima1, Limd1, Mcph1, Mettl15, Mfhas1, Mical2, Miga1, Mims1, Minpp1, Mgat1, Mrpl28, Mta1, Myo1c, Nans, Nectin4, Nexn, Nid1,
Nid2, Nlrx1, Npl, Nr1d1, Nr1d2, Nr1h3, Nsmce2, Nxpe1-ps, Or2v1, Oser1, Patl2, Pbx4, Pcdhgb4, Pdgfra, Pdlim1, Pdlim4, Pet117, Pgam1-ps2, Pgap3, Pgm1, Pgm2l1, Pin1, Pkp4, Plxnb2, Postn,
Prrt2, Prrx1, Prss50, Psmc2, Psmc5, Psmc6, Psmd2, Ptges3-ps, Ptk2, Ptk7, Ptprm, Pxdn, Rabgef1, Raver2, Rcn2, Rgmb, Rhbdf1, Rhob, Rhoj, Rnase4, Rnf26, Rps12, Rps6-ps4, Rragd, Samd1,
Sephs1, Serpinh1, Sez6l2, Slamf9, Slc12a7, Slc24a5, Slc35g1, Slc40a1, Slc5a6, Snip1, Snx25, Sparc, Srp54a, Srp54b, Ssbp2, Stard3nl, Steap2, Stim1, Suco, Suz12, Tbc1d9b, Tcf7l2, Tdg-ps2, Thop1, Timp2,
Tjp1, Tm4sf1, Tmem14a, Tmem37, Tmf1, Tmx4, Tnc, Tnfsf13, Tram1, Treml4, Trmt11, Tsen54, Txnl4a, Ube2g1, Uchl1, Unc5b, Vangl1, Vill, Wtip, Wwc2, Xlr, Zcchc14, Zfp1002, Zfp12, Zfp993
